# LJP008 A375 24H-GSK-1059615-1.11

Organism: Homo sapiens
Source: Enrichr library LINCS L1000 Chem Pert
Set type: genes differentially expressed after treatment with a drug or compound
Resource: https://clue.io/

Up-regulated or higher (51):
- APOLD1 (apolipoprotein L domain containing 1)
- ASS1 (argininosuccinate synthase 1)
- BAX (BCL2 associated X, apoptosis regulator)
- BBLN (bublin coiled coil protein)
- CAV1 (caveolin 1)
- CORO1A (coronin 1A)
- DPYSL3 (dihydropyrimidinase like 3)
- EFNB2 (ephrin B2)
- EMP1 (epithelial membrane protein 1)
- GAS6 (growth arrest specific 6)
- HLA-DPB1 (major histocompatibility complex, class II, DP beta 1)
- HLA-DQA1 (major histocompatibility complex, class II, DQ alpha 1)
- HLA-DQB1 (major histocompatibility complex, class II, DQ beta 1)
- IFI44L (interferon induced protein 44 like)
- IFITM1 (interferon induced transmembrane protein 1)
- IGF1R (insulin like growth factor 1 receptor)
- IRS1 (insulin receptor substrate 1)
- KLF5 (KLF transcription factor 5)
- KLK10 (kallikrein related peptidase 10)
- LAMP5 (lysosome associated membrane protein 5)
- LGALS1 (galectin 1)
- LGALS3 (galectin 3)
- LOC100272216
- LRRC15 (leucine rich repeat containing 15)
- LRRC17 (leucine rich repeat containing 17)
- LYPD1 (LY6/PLAUR domain containing 1)
- MAGED1 (MAGE family member D1)
- MEIS1 (Meis homeobox 1)
- MMP1 (matrix metallopeptidase 1)
- MSLN (mesothelin)
- MUC16 (mucin 16, cell surface associated)
- NCALD (neurocalcin delta)
- NEAT1 (nuclear paraspeckle assembly transcript 1)
- NPDC1 (neural proliferation, differentiation and control 1)
- PCSK1 (proprotein convertase subtilisin/kexin type 1)
- PIK3C2B (phosphatidylinositol-4-phosphate 3-kinase catalytic subunit type 2 beta)
- PTGS1 (prostaglandin-endoperoxide synthase 1)
- RPL39L (ribosomal protein L39 like)
- SAT1 (spermidine/spermine N1-acetyltransferase 1)
- SCD5 (stearoyl-CoA desaturase 5)
- SLC27A3 (solute carrier family 27 member 3)
- SST (somatostatin)
- ST6GAL1 (ST6 beta-galactoside alpha-2,6-sialyltransferase 1)
- ST6GALNAC5 (ST6 N-acetylgalactosaminide alpha-2,6-sialyltransferase 5)
- STK38L (serine/threonine kinase 38 like)
- SYBU (syntabulin)
- TMOD1 (tropomodulin 1)
- TPGS2 (tubulin polyglutamylase complex subunit 2)
- TRIM22 (tripartite motif containing 22)
- TSPAN7 (tetraspanin 7)
- WDTC1 (WD and tetratricopeptide repeats 1)

Down-regulated or lower (37):
- ABCG2 (ATP binding cassette subfamily G member 2 (JR blood group))
- ADM (adrenomedullin)
- ARHGEF6 (Rac/Cdc42 guanine nucleotide exchange factor 6)
- CA12 (carbonic anhydrase 12)
- CAP1 (cyclase associated actin cytoskeleton regulatory protein 1)
- CCDC86 (coiled-coil domain containing 86)
- CDC20 (cell division cycle 20)
- CDC25A (cell division cycle 25A)
- CDC42 (cell division cycle 42)
- CRYAB (crystallin alpha B)
- DIPK1A (divergent protein kinase domain 1A)
- EBNA1BP2 (EBNA1 binding protein 2)
- EPHA3 (EPH receptor A3)
- FKBP11 (FKBP prolyl isomerase 11)
- IGFBP6 (insulin like growth factor binding protein 6)
- KCNJ16 (potassium inwardly rectifying channel subfamily J member 16)
- KRT15 (keratin 15)
- KRT7 (keratin 7)
- MAGEA3 (MAGE family member A3)
- MAGEA6 (MAGE family member A6)
- NEFL (neurofilament light chain)
- PCOLCE2 (procollagen C-endopeptidase enhancer 2)
- PGAM1 (phosphoglycerate mutase 1)
- PRKCA (protein kinase C alpha)
- RAB4A (RAB4A, member RAS oncogene family)
- RPS6KA1 (ribosomal protein S6 kinase A1)
- SCGB2A2 (secretoglobin family 2A member 2)
- SDC2 (syndecan 2)
- SLC2A5 (solute carrier family 2 member 5)
- SLC35F2 (solute carrier family 35 member F2)
- SLC5A6 (solute carrier family 5 member 6)
- SLC7A5 (solute carrier family 7 member 5)
- TGFBR3 (transforming growth factor beta receptor 3)
- TRIAP1 (TP53 regulated inhibitor of apoptosis 1)
- TYMS (thymidylate synthetase)
- USP14 (ubiquitin specific peptidase 14)
- WSB2 (WD repeat and SOCS box containing 2)
